# Baclofen-19 mg/kg in CMC-Rat-Heart-3d

Organism: Rattus norvegicus
Source: Enrichr library DrugMatrix
Set type: genes differentially expressed in rat or human cells and tissues after a compound
Resource: https://ntp.niehs.nih.gov/drugmatrix/

Up-regulated or higher (282):
Egr1, Hspb7, Nfe2l1, Xirp1, Pdp1, Txnip, Hcfc1r1, Akt1, Bmp1, Npy, Etfb, Gclm, Top1, Atf3, Fgf9, Hadh, Gsta2, Prkar1a, Pecr, Brd2, Gypc, Btg2, Nme2, Bola1, Coq3,
Pde4b, Katnbl1, Araf, Postn, Bckdhb, Dhdds, Mrpl42, Rrp7a, Smad5, Tmem82, Rpl29, Dennd5a, Popdc2, Mtm1, Atp5mf, Cdv3l1, Tarbp2, Schip1, Tacr1, Efr3a, Pdlim1, Spop, Pabir1, Acacb, Nfe2l2,
Casq2, Ivns1abp, Grpel1, Herpud1, Vegfb, Apobec1, Fkbp1a, Timm8a1, Asic3, Pdk2, Tceal8, Ppp1r3c, Gadd45a, Tmod1, Mrps15, Cycs, Vegfa, Srsf11, Ifrd1, Ywhah, Atp5f1a, Slc6a8, Egln1, Phlda1, Mrps35,
Mxd4, Tfrc, Mfn2, Ptpa, Lrrc4b, Acta1, Fxyd2, Nptxr, Gmpr, Pde4dip, Adora3, Cox5a, Abra, RT1-Da, Scn7a, Tob2, Fabp1, Dusp7, Ipo7, Dlat, Plpp7, Vamp4, Cfl1, Atp5f1c, Alb,
Kiaa1191, Gpnmb, Akt2, Abhd8, Gc, Hdac5, Rnasek, Mmrn2, Tspan12, Sik1, Glul, Stard7, Mrps5, Cyp51, Hadhb, Scn1b, Ppp2r1b, Rps6, Usf2, Mrpl53, Fh, Snw1, Rtn2, Tm4sf4, Tmem212,
Ckm, Cltc, Mif, Ndufa5, Hprt1, Mknk1, Rpsa, Tbca, Ndufs2, Eef2, Lamb2, Med1, Bsg, Lamp1, Dusp11, Rps19, Fos, Nlgn2, Psma2, Arf4, Ndufb10, Arf5, Ubr5, Rps15, Alas1,
Chst10, Slc4a1ap, Enc1, Ccdc141, Shmt2, Fam162a, Map1a, Zfp189, Penk, Cpt2, Jun, Rbbp7, Myl3, Glod5, Depp1, Ghdc, Eif4a1, Cryab, Rps10, Hmga2, Hspb6, Fmc1, Rpl32, Bola3, Vps51,
S100a4, Ndrg4, Ppm1a, Kcna2, Ube2b, Rpl10, Cav1, Acaa2, Mpst, Rpl6, Cd63, Ugp2, Cox8b, Hrc, Snrpel1, Rpl39, Ppp2ca, Serpina3c, Ndufb7, Anxa2, Kdelr2, Dsp, Gipc2, Tmem65, Clic2,
Myadm, Tcea3, Lmod2, Junb, Atp5po, Fam111a, Cidea, Ldaf1, Pgap6, Qki, C20h6orf136, Mybpc3, Cic, Mgp, Hp, Cox6a2, Htra3, Ddx27, Nexn, Pde6d, Dnlz, Lamtor2, Baat, Acot13, Fth1,
Ccng1, Sec31a, Fxr2, Apoc1, Abi1, Myh9, Vps25, Tsc22d3, Bag3, Cdc42ep3, Eif4e2, Adamts1, Hrg, Mdh2, Chchd3, Zfp36l1, Perp, Per1, Cxxc5, Inhbe, Hk1, Chpt1, Sdf4, Luc7l2, Rnf187,
Git1, Prdx1, Ccnt2, Ldhal1, Tln2, Son, Kmt2b, Fyttd1, Csrp3, Ctnnal1, Wbp2, Hand1, Serpini2, Kdelr1, Nudt7, Park7, Trim72, Hypk, Fblim1, Casq1, Map2k5, Rps11, Ctbs, Ppargc1a, Thbs4,
Adprhl1, Bag1, Tpt1, Psmd2, Col6a3, Napg, Rrad

Down-regulated or lower (318):
Tmem38a Bpgm Echs1 Fhl2 Atp5mc1 Htra1 Use1 Kcnj8 Prps1 Flna Cbr4 Palm2akap2 Mrps9 Kat2b Timm10 Samm50 Atp5pb Phpt1 Slc25a4 Mtarc2 Agl Mgat3 Mrfap1 Selenop Col5a3
Zmat2 Apln Ppp1r18 Cdk11bl1 St3gal6 Bcas2 Septin2 Btbd1 Pcsk6 Ube2j2 Prph Rps20 Adi1 Cd36 Dab2ip Sumo3 Rangrf Stmn1 Mpc1 Tmem134 Mag Timm17a Trak2 Cavin3 Ivd
Acadl Uqcrh Ostf1 Pacc1 Isca1 C1qbp St3gal5 Anapc5 Mrps7 Ldha Bmal1 Arl2bp Tcp1 S100a16 Tmed7 Xpo7 Sugp2 Laptm4b Coq9 Naxe Ube2f Nit1 Polr2c Tmed4 Terf2ip
Inha Arl6ip5 Mrps31 Gnb1 Nudt4 Adam15 Psmb7 H1f0 Psma6 Itgb1bp2 Ints14 Scp2 Snrnp27 Lgalsl Rexo2 Eln Gfm1 Uba3 Akr1a1 Ube2z Cdkn1a Gnpat Puf60 Rps3a Mlip
Tmed2 Ddi2 Sdhb Cox7a2l Eef1g Pgm2 Cs Baiap2 C10h17orf58 Tmem126a Amfr Jam2 Sbk1 Ccnd2 Pgk1 Rtl8a Mrpl41 Fbxw5 Sh3bgr Cox7b Psmc1 Fhl1 Mrpl16 Uqcrc2 Nap1l4
Col5a1 Cope Isg20l1 Fam120a Eef1b2 Swi5 Wdr83os Slc16a1 Rraga Fabp4 Psmd13 Anp32e Pcca Cops4 Cpt1b Tnfrsf12a Zeb1 Rhot1 Sorbs1 Rarres2 Rin2 Hspa5 Dst Ptpn11 Cavin2
Emc10 Faap24 Psenen Stx6 Miga2 Acadm Calm3 Psmc2 Clu Pnp Tmem147 Cisd1 Rbpms Ankmy2 Crat Ybx3 Mtus1 C17h6orf62-ps1 Ythdf3 Psma1 Pacsin3 Tmcc2 Slc25a3 Alas2 Ddit4l
Hmgn3 Atp5mc3 Kgd4 Zfp330 Doc2g Pccb Pkp2 Hhatl Rpl12 Tmem256 Larp7 Tuba1b Uso1 Atp6v1c1 Atp5mc2 Dhrs11 Eif2s1 Phldb1 Cox10 Cnot10 Tpm2 Copz1 Shb Pmvk Trir
Dusp3 Sln Rnpep Idh3g Pitpnb Ndufb8 Sptbn1 Sod2 Bnip3l Cul3 Sparcl1 Sub1 Stat3 Ahdc1 Sdhd Sf3b2 G0s2 Epn2 Clpx Fads3 Bfar Tle5 Ldb3 LOC690109 Ddx50
Cd74 Arpc1a Pts Cpd Pklr Plpp3 Itm2c Hbs1l Dram2 Tnni3 Eif2s2 Fermt2 C18h18orf32 Mrpl28 Atp1b1 Gpbp1 Ucp2 Pyroxd2 Suclg1 Retsat Ltbp4 Ndufaf8 Tubb4b Rhoa Mrpl45
Dkk3 Fam98a Tmem14c Phb2 Cdc42 Ubl3 Vtn Smpd1 Yju2b Snx3 Calm2 Psme1 Urod Rnf10 Actn2 Coa5 Csde1 Ppp1r12c Ndufs7 Babam2 Macrod1 Ybx1 Psme4 Rasl10b Rsad2
Zbtb7a Mrps16 Wdr13 Lum Ucp1 Adamtsl4 Ndufb5 Tbc1d2b Dnpep Tmem80 Ciapin1 RGD1561181 Pkig Vdac2 Slc12a7 Dstn Tspan3 Ppp1r14c Rps8 Tppp3 Cggbp1 Pole4 Sae1 Rbis Kansl2
Klc1 Sparc Mmp14 Psmb3 Vdac3 Mylk3 Rgs5 Rfx7 Pgam1 Ntmt1 Ctdsp1 Rbpms2 Wsb2 Tomm22 Acadvl Rmnd5a Mims1 Dcn
